Gene set: CAMKK2 knockdown 96h HA1E
Species: Homo sapiens
Database: Enrichr library L1000 Kinase and GPCR Perturbations
Set type: genes differentially expressed after knockdown, knockout, mutation or overexpression of the named gene
Resource: https://clue.io/

Up-regulated or higher (300):
PHKG1, ETNPPL, FLJ11292, SIGLEC8, MAP1A, HYAL4, DHRS9, KCND1, INVS, GABRA3, FGF5, MFF, MSR1, KCNMA1, C22orf31, ZKSCAN5, RAMP2, SYN2, RAB40A, NCOA3, KRTAP4-7, PRKD1, CNOT8, DYRK4, FAM90A1,
LPIN1, ZNF227, SCARF1, CEP164, ANKRD53, CLXN, ZNF778, SEC24D, PYGO1, LIMD2, TERT, NFKB2, MIR622, CREBZF, FBXL8, GSTM2, ANGPT4, DUX4L8, EOLA2, NPY4R, RGS12, GMPR, TUB, MAPK4, HOXD3,
CHD4, DNAAF1, RALGPS1, NCR2, ARSL, ECEL1, HLA-DPB1, TAF1, CLDN14, ESRRB, DTNB, DNAJC6, RNF121, INE1, MRNIP, MED17, ZNF783, RAD51D, HHLA2, C1orf56, CDX4, LILRP2, MAST2, KCNA6, DPEP3,
CUL9, FICD, RNF208, AQR, DRP2, INPP5K, PCDH11Y, ATG2A, SHANK1, OR2H1, GRIN2B, UBE2B, THAP3, DCUN1D2, HAPLN2, ZNF440, ACAP2, TEX28, RTF1, TRPM6, POU6F2, LRRC19, LOC441601, ATXN3, MAML3,
SLC8B1, GJD2, TAF5L, NDUFAF7, TBX1, STMN3, AQP8, APAF1, SOCS2, CXCR1, WIZ, HLA-DRB6, OSER1, COX4I1, OR1F2P, CFAP46, H2BC15, OXT, ATG10, EBLN2, MNX1, GSPT1, CLIC2, SACK1E, LOC257152,
SEPTIN11, MTF1, ANKRD12, C2orf42, AGAP2, OSBPL2, TREH, PTCD1, IVD, DCAF13, CLEC4E, TBCD, STAT3, LPCAT4, MPP2, ZNF257, TAF4, IGSF9B, PRLH, CRACDL, KLK14, PXDC1, CCNO, MTHFR, TEX41,
GUCY2F, CYTIP, RAB11FIP3, SLC24A1, OBP2A, PWP2, LOC100131510, LYRM9, TSPO2, ZNF234, SLC26A1, POLRMT, FAM224A, STAT5A, BTBD7, MBD1, MTFR1, HGS, SLC34A1, NXT1, NOVA2, LOC79999, KHDRBS1, CRHR1, KIF25-AS1,
ERBB3, TTC4, POU3F4, KLK1, TNFSF18, RPL6, TMCC1, PRKACB, EDN2, MOSPD1, FKBP1A, APOBR, TCP10L, SNX27, LRPPRC, PDE7B, AZGP1P1, FLJ42627, PLA2G2E, OCLM, ALDH1L1, DLG3, TUBB7P, NEURL1, BCAP29,
ADCY3, CDK5RAP1, SLC30A4, PPM1A, TCP11L1, ZNF34, AFF2, PSMB8, TMSB15A, BRD4, PHC1, SLC5A2, RPUSD2, IRAK4, RPE, RANBP10, ATP2B3, FAM76A, SDK2, PIKFYVE, LINC01565, PRKCQ, FPGT, KANK3, KMT2A,
TYW1, PPP1R3D, HNF4G, HRH2, NR5A1, PIP4K2A, LTN1, SLC43A3, RFX3, MSI1, RNASEL, HS6ST1, IMP4, TOP3A, PEX5, HDAC3, PHEX, OR3A2, KNL1, URB1, CNTN2, SHFL, CA5A, TESPA1, ARHGAP12,
MKRN7P, PTPN21, SARS1, NAAA, HOXD9, MED9, DOC2A, PTPN4, ARSA, CASP10, CUL7, MAGEB3, DOK1, IL18BP, STX4, STIM1, TJAP1, RALGAPB, CEP295, ACAN, CDC14B, C17orf75, TNS2, SIX2, IL6R,
CRYGA, SPAST, M6PR, RPL27, ATN1, TMPRSS6, MRTFA, AVPR2, BCAN, CASP9, SCAI, HTR1B, GEMIN7, TOM1L2, RNF2, MON1B, CBX7, MAPK11, UBASH3A, PGAP1, VPS39, BRSK2, H1-5, DGCR6L, L3MBTL1

Down-regulated or lower (300):
CHST2, PLA2G3, DIAPH1, TEX2, DDX23, ERP29, NDUFA7, POLR3F, STK17B, BMP1, YIF1B, KDM1A, PAF1, NPTX1, ASCC3, PAWR, CCDC92, MTHFD2L, DDX43, JAG2, FAM66D, IDH3B, CLTA, ZKSCAN7, ADAMTS20,
ORMDL2, ENO1, MSN, AOC4P, WDR83OS, IL21R, ANXA2P3, CRYGC, ANTXR1, NUP153, RBM23, ONECUT2, TXNL4A, ZNF208, ADCY10, NOTCH3, KDM8, PRRC1, RPL32, KIF3C, GNAT1, NDRG3, NME1, ERG28, KSR1,
PNLIP, PTH2R, INTS5, RABL3, CCN2, PSMD1, ZBTB22, PIK3CG, MRPS18C, RARB, SYNGR2, ADAM8, ANAPC13, SULT4A1, ZYX, OCM2, ZBTB40, DYNC1I1, PNPLA3, MANBA, EMC1, SIX5, TIAL1, PNPLA2, ATP13A3,
DLG1, PSMC4, CDC25C, VSX1, ATP5PD, EWSR1, PRAF2, NPR2, KIF20B, CCR1, RAX, DEFA6, TLE6, TUBA1A, IST1, KIAA0485, BRMS1, PSMD3, TINF2, MTMR4, ZNF426, FAM114A2, PLOD1, LOXL2, ELAVL4,
BMPR1B, HILPDA, CASZ1, DVL1, DCTN3, RHOF, EPHA2, INTS6, HOXB8, QDPR, SLC5A4, DRC9, SNIP1, PSMC1, RPL13A, LSM3, BORCS8, SMARCC1, RAPSN, KRT24, MFSD1, CCNI, MPZ, ATP2B4, TRBV10-2,
CRX, POMT2, GNB1L, ZSWIM1, ARHGEF16, TTC31, FGF7, WRNIP1, DENND5B, TRIM10, SCIN, PA2G4, NFAT5, PKNOX2, RPS29, PFDN1, PDLIM4, SKA1, TPM2, LGR5, APPBP2, SRC, BHLHE41, HSD17B8, PRSS53,
USP49, NOCT, GVINP1, DPH5, LINC00472, CNGB3, WDR4, ADAMTSL3, HEATR3, SLC49A3, NUDT13, VCPKMT, EML1, YARS1, TYW2, PMPCB, FYCO1, RAB28, LMTK2, KRR1, EIF4G3, ITGB3, XRCC4, DYNC1H1, SUPT7L,
ABRAXAS2, RLF, TSHR, ARHGAP1, GJA1, ODF1, PEMT, MSH4, AGO1, RFPL3, VPS41, PSMD6, RPS4X, ETV1, SMAD5, TUBB1, PGRMC1, CENPB, FGB, KAZN, PPT2, PSMD2, SLC28A1, RPL9, RAMP1,
RPLP2, KIFC3, LOC440434, SMARCA4, FUT9, KIF15, CCT5, ZC3H11A, GPR31, SMPD1, ZWINT, MBOAT7, NCAPH, SFRP5, BTD, VEZT, AMPD2, DLX4, DEPDC1, GRK2, ATF6B, AGRN, SLC35C1, PRIM1, DAG1,
ARL8B, SIRT2, FLJ11710, VPREB1, HMG20B, LORICRIN, TM9SF2, QPCTL, MGAT5, PRPH, ANKRD40, CCNB1IP1, RPL7A, SAC3D1, PRDM5, SENP3, DDAH1, FAABTP, POFUT1, PIGQ, HP1BP3, FAAP100, LGALS4, MYOG, ROM1,
GRB14, ULBP1, CHIA, C13ORF41, TLCD3A, PDCL, SCN7A, TMEM121, ITGA9, SLC35F6, TIMELESS, LAT2, EDNRB, PPP1R11, CLCF1, EFNB1, NDUFAF5, ZNF205, RPS10, ATP8B1, FOCAD, PELO, TNKS, TBK1, LY6G6E,
DYNC1LI2, CYP1A2, TFEB, PCBP3, TOR1B, VDAC1, NCOA2, HGF, RAN, GSG1, SNRNP35, PPP1R2, MAPK8IP2, GDAP1L1, TYRP1, MARCHF5, TSPAN2, ENTPD2, BECN1, MTMR6, CAPNS1, MRPL20, RABGGTA, NUP88, SCP2
